Set: UBASH3A
Species: Homo sapiens
Database: Enrichr library LINCS L1000 CRISPR KO Consensus Sigs
Set type: genes differentially expressed after knockdown, knockout, mutation or overexpression of the named gene
Resource: https://maayanlab.cloud/sigcom-lincs/#/Download

Up-regulated or higher (242):
ABHD10, ACAT2, AGPAT1, AIDA, AKAP7, AKT3, ALDH1A2, ALDH6A1, ALDOC, ALG8, ANP32A, ANP32E, ANXA6, APMAP, ARG1, ARHGAP6, ASF1B, ASPM, BCHE, BIRC5, BPHL, CADPS2, CALML4, CASP1, CCKBR,
CCNA2, CCNF, CCR2, CD1D, CD2, CDC20, CDC25C, CDC45, CDH3, CENPF, CEP55, CFP, CHN2, CLNS1A, CNPY3, COQ8A, CPVL, CYP26A1, CYP39A1, CYP7A1, DCXR, DDX3Y, DHCR7, DHFR, DHTKD1,
DIO1, DIRAS3, DLGAP5, DPYD, DTL, EHHADH, EIF1AY, EIF2AK1, EMP3, ENO2, ENPEP, ERAP2, FAM149A, FAM20B, FBXO11, FCN1, FECH, FGR, FLOT1, FOXM1, GAB2, GANAB, GATA6, GCA, GINS1,
GLO1, GLOD4, GNAQ, GPM6A, GPR183, GRB14, GREB1, GRIA2, GSTA4, GZMB, HADH, HAL, HBB, HDAC6, HIP1, HIPK1, HMGB2, HSDL2, IL18RAP, IL33, IMPDH2, INSIG1, ISOC1, ITGA4, KCNN2,
KCTD3, KDM5D, KHK, KIF15, KIF1B, KIF20A, KIF23, KIF4A, KLHL23, KLK2, L1TD1, LGR5, LIG1, LIN28A, LMNB1, LRIG1, LTA4H, MAP2K5, MAP3K5, MCM2, MCM6, MDFIC, MKI67, MLEC, MNDA,
MPHOSPH9, MRPS2, NARS2, NCAPD3, NCAPG2, NEFH, NEIL3, NEK2, NELL2, NIPSNAP1, NKG7, NME4, NQO2, NR2F1, NT5DC2, NTS, NUCKS1, NUSAP1, OIP5, OLFM1, OLFM4, PAH, PAK1, PARPBP, PBX1,
PCGF2, PEX6, PIMREG, PIP4K2B, PITPNC1, PLAC8, PLGRKT, PLN, PMEL, PODXL, POLD3, POLE2, PRC1, PRF1, PRIM1, PRKCA, PRTN3, PSAT1, PSIP1, PSRC1, PTPRZ1, PTTG1, RARRES1, RBP1, REG1A,
REG3A, RERE, RFC3, RHOT1, RLN1, RNASE2, RNASE6, RNASEH2A, RNF144A, RNF41, RPIA, RPS4Y1, RPS6KC1, RSAD1, RUVBL1, S100A12, SALL1, SALL2, SAMHD1, SELL, SEPHS1, SERBP1, SERPINB6, SET, SF3B3,
SKA1, SLC25A15, SLC27A2, SLC2A4RG, SLC39A6, SLC47A1, SLC5A6, SLCO1B3, SNRPA, SNX10, SORD, SORL1, SPAG5, SPC25, ST3GAL6, STEAP1, STON1, SUCLG2, SUPT16H, SVIL, SYNE2, TCEAL2, TCFL5, TFF1, TIMELESS,
TLR4, TM7SF2, TMEM106C, TMEM158, TMEM38B, TPX2, TRIB2, TRMT5, TYRP1, UNC119B, USP7, VANGL1, WT1, XK, ZBTB18, ZDHHC6, ZNF589

Down-regulated or lower (247):
ABCC3, ABHD3, ADIRF, AKR1B1, AKR1B10, AKR1C1, AKR1C2, AKR1C3, AMDHD2, AMIGO2, AMOTL2, ANGPTL4, ANO10, ARMCX3, ASPH, ASS1, ATF3, ATP9A, BCAS1, BCL3, BEX4, BGN, BICC1, BIK, BMP2,
C1QA, C1QB, C1S, C3, CA12, CADM1, CASP2, CCN1, CCN2, CCNG2, CD58, CD79B, CDKN1A, CEACAM6, CKS2, CLEC2B, CLEC3B, COL2A1, COL6A3, COMP, CRYAB, CTSD, CXCL13, CXCL14, CXCL8,
CYB5R1, CYB5R2, CYP4B1, CYTL1, DCN, DKK1, DLC1, DLK1, DNAJA3, DNAJB2, DOCK9, DSE, DUSP5, EFNA1, EIF2S3, EIF5A, ELF3, EMP1, ETHE1, EYA1, EZR, FABP4, FABP5, FADS3, FBLN2,
FGFR1, FHL2, FN1, FOSB, FOXD1, FTH1, G0S2, GADD45A, GAPDH, GAREM1, GCNT3, GLRX, GLS, GNG11, GPNMB, GPR137B, GPRC5A, GPX2, HMGCS2, HMOX1, HSD17B2, HSPA1A, HSPB1, HSPB8, HSPH1,
HTRA1, ID1, ID3, IER5, IFI27, IFI44L, IFI6, IGF1R, IKBKE, INHBA, INPP4B, ISG15, ITGBL1, JUNB, JUP, KLF5, KLF6, KLHL24, KRT14, KRT15, KRT16, KRT17, KRT19, KRT23, KRT5,
KRT7, LAMB3, LEPROT, LHFPL2, LIMCH1, LIMS1, LPAR1, LTBP2, LUM, LY96, LYPD3, MAFF, MAGEA3, MAGEA6, MALL, MFAP5, MGLL, MID1, MLLT11, MMP2, MN1, MT1E, MT1F, MT1G, MT1H,
MT1HL1, MT1M, MT1X, MT2A, MVP, MX1, MXRA7, MYBPC1, MYC, NDE1, NFATC3, NFKBIA, NNMT, PARP12, PEG10, PENK, PERP, PFKFB3, PHLDA3, PIP, PLAU, PLEKHM1, PLIN1, PLK2, PLXND1,
POLD4, POU2AF1, PPARG, PXDC1, PXDN, RAB9A, RBP4, RGS13, RGS3, RIN2, RND3, RRAGC, RTN2, S100A2, SDC4, SEMA3C, SERPINB5, SERPING1, SFN, SGCE, SGK1, SIK1, SIRT3, SIX1, SLC12A2,
SLC25A14, SLC26A2, SLC31A2, SLC35G2, SLC38A1, SLPI, SMAD7, SNAI2, SOD2, SOX4, SOX9, SPINK1, SPRR1A, SPRR3, STC2, STK39, TAC1, TAX1BP3, TCIM, TFPI2, TFRC, TGFA, THBS2, THBS4, TICAM1,
TIMP2, TIMP3, TM4SF1, TMBIM1, TMEM165, TMEM243, TMEM70, TNFRSF12A, TNFSF10, TNS3, TP63, TRIM29, TUBA4A, TUFT1, UBE2L6, UCHL1, UPK1B, VAMP8, WASL, WSB1, ZBTB35, ZFHX4
